Organism: Homo sapiens
Source: Enrichr library LINCS L1000 Chem Pert
Set type: genes differentially expressed after treatment with a drug or compound
Resource: https://clue.io/

Up-regulated or higher (14):
PTK2B, SYK, ERG, KCNF1, ERLIN1, MYO1F, ADAM10, C6orf62, CD40, HEMK1, CYP2J2, IRF1, AMDHD2, IREB2

Down-regulated or lower (5):
CNOT4, ETF1, HOXB8, IKBKE, MPP3

Set: CPC014 MCF7 6H-1391-0741-10.0
